Organism: Homo sapiens
Source: Enrichr library HDSigDB Human 2021
Set type: gene signatures collected for Huntington's disease research
Resource: https://www.hdinhd.org/

Genes (913):
ARL4C, ZFAT, SRPX, SMNDC1, CD151, ZEB1, SPEN, ESRRG, PCDHB4, NLGN1, SREBF1, TUBB6, SPATS2, IRX5, HIVEP1, EXTL3, OAZ2, MLLT3, PHF14, PLEKHM2, LPAR5, TSPAN5, PIEZO1, KCNN3, HDAC2,
SEC14L2, TAGLN2, ARL4A, ITSN1, SLC35E3, BCL7C, REX1BD, PURA, CREBRF, GOLGA4, RNASE2, LARP7, KRR1, COIL, RNF40, DCAF7, AGTRAP, PTPN1, PSAPL1, CDCP1, FBLIM1, RHOC, GPATCH8, KIF21A, RABL2B,
CNOT4, FAF2, TP53I11, MAP1S, VKORC1L1, ZFYVE21, SSX7, HEPACAM2, RXRA, TEKT1, PCNX2, OR2J2, FOXO3, KIF5B, PCDH17, GCLC, OR2J3, FAM174C, PPP1R12A, CHST11, CSNK1G1, DYRK2, AR, ZDHHC9, BAG3,
DCAF5, TRIR, UTP14C, SEC62, POFUT4, BTBD7, KPNA4, TXNDC5, CBX5, PBX1, SLAIN2, STBD1, COX8A, NR2F2, FAAP20, TTC17, PLAT, CEP68, POLR2A, SERTAD1, APOBEC3H, NOTCH4, RNF220, ZC3H12D, ASH1L,
CACUL1, SNX27, DRC3, DAZAP1, EFNB2, SRRM2, PEX19, IRAK3, TSC22D2, HYKK, IBTK, DYNC1H1, ULBP1, TCF7L1, GADD45B, VGLL4, HLCS, PKN2, ASAP1, FDX1, S100A16, TIRAP, ZNF275, PCLO, AASDH,
AJUBA, NES, FZD5, RNASE3, TRIM2, MEF2A, SLC26A2, SSX2, TSHZ3, MGA, HSPA4, KLF16, BSG, UBE2L6, MTF2, EBAG9, KCTD11, TP53RK, SMAD2, MBD5, CCAR1, COLGALT2, RDX, FNDC3B, DISP2,
PCDH19, PHF3, PLOD3, GLS, PIK3R1, USP1, PDSS2, WAPL, RFX1, NSL1, PHF20L1, THY1, TGOLN2, IGF2R, PLXND1, COL9A3, UBE2Z, NIBAN1, SEMA7A, ITPRIPL2, TAF10, QKI, IGF1R, SYNJ2BP, HRCT1,
SLC3A2, ZFHX3, POFUT1, MKNK2, ATRX, ADCYAP1R1, DNAJB5, SERPING1, BGN, YTHDF2, TSC22D3, PXN, IL1RAP, MIER2, THAP11, ZBTB20, H2AC18, SUSD4, TEX2, PACSIN2, BID, RPL13, TTF1, CSRP1, NQO1,
TNFAIP1, KIFC3, HEY1, FICD, E2F7, VIL1, STK11IP, EPB41, SSX2B, RFC1, ATXN2, SAMD4B, ZNF281, FEZ2, ODR4, FBXL12, DHX36, CASP1, CLEC11A, SMARCC2, SSX4B, SHROOM3, ZNRF1, DNAJB14, TTC3,
USP42, PCNX3, ARHGAP17, GTF3C1, PCDHA8, MBD4, COPG1, S100A11, TMEM130, PRKDC, DYSF, PYM1, POFUT2, H1-2, PAX9, APOBEC3D, PRSS42P, RARRES1, SNX9, CCSER2, ABL1, NEMF, TNPO1, BRI3BP, SH3BP5,
PHF20, RFLNB, CNPY3, LSG1, PCDHA11, MYH10, PLXNB2, EPRS1, TACC1, IMPDH1, RIPK2, SERHL2, PCDHAC2, VTI1A, SDC3, TEFM, SSBP3, FAM50A, HNRNPL, DICER1, CPEB2, BCO1, ARHGEF26, ZNF609, MAP6,
FOXRED2, RNF19A, CHST2, ELK1, SDC4, ANK3, RHOBTB3, ARRDC4, SCARF2, PALLD, LRRC8A, CHM, MYL9, CWF19L2, IER5, NRG2, DNMT1, RIPPLY3, TRAFD1, GPATCH2, SPRYD3, LAMTOR1, RBMX2, MRPL20, RGS12,
PURB, SLC14A1, USF3, FAM47E, PDE6A, KCNJ6, CDC27, DUSP3, DDA1, PIP4P2, PRRC2C, NCALD, ARHGEF10, DNAJC1, SQLE, ACVR1B, NFKBIA, ERICH1, EIF5, TSPAN14, BRD4, AHI1, MAP3K20, SNN, ULBP2,
RBBP6, ZNF644, TRAK1, SRRM1, DMKN, OR2J1, COL5A3, CD40LG, ID3, KRTAP20-2, PRMT6, ATF5, CBX6, PARD3, FNDC5, HIPK2, THUMPD3, ANKHD1, PPP1R18, CAV1, DOK1, ILF3, LMNA, SBNO1, PPP1R9A,
SPOP, SEC14L1, IFITM3, HSF2BP, ASXL1, XIAP, ARL10, SKI, SYDE1, OLFML2A, RTN4, CABIN1, FMN2, RAPH1, IGFBP6, JAKMIP2, MORC4, CDK11A, MYADM, TRAF4, CREB1, INO80, FER, IDH2, SF3B1,
IPO13, CR2, GORASP2, SMG6, PRDM4, SGK1, AP3D1, TOP1, LY6H, CLCN2, WDFY3, CAVIN1, CA8, MAN2A2, PTCD3, UTP14A, POLD1, TNFSF9, SRPK2, SMG7, BBX, CD2BP2, ANKRD11, SLC31A1, FGFRL1,
PTP4A3, RAB14, RAI14, ZNF513, IL6R, MLEC, FBXO9, MESD, CCDC125, KLF9, RTF1, DCDC2, SEMA3B, SH3GL1, ANXA3, CDC42BPB, KMT2E, TRNT1, UNKL, TMEM150A, TRIM16, USP13, TAGLN, MDK, FLOT1,
SP1, GABARAP, CARM1, SYNPO, IRX3, TRMT13, FKBP1C, UBE3C, RASGRP1, KHSRP, HMGXB4, EP300, NRG1, NUCKS1, RAD23A, STC2, FBLN1, MTDH, RAET1G, HDGF, SYT15B, TLE3, EIF4G1, CRBN, PPP2R5E,
SQSTM1, IRF2BPL, TNRC6A, SERPINB8, TUFT1, HS3ST3A1, HACD3, LBH, CCNI, RING1, PDE4DIP, BIRC8, GFER, FAM169A, MAF, SATB1, OR2A25, ST3GAL2, WBP11, SGMS2, ACTN4, GIGYF2, CCND1, GLG1, MYH9,
CEP164, SRPRA, CAMK1D, ZBTB38, GPRC5A, RASAL2, SART3, COX19, UGGT2, MN1, TNFSF12, ATP5MF, SREK1IP1, TULP3, BPTF, PERP, UBAP2L, DNAAF9, LZTS2, FBXO45, DYM, MIF, CNN1, CMIP, SLC16A2,
PMM2, ATRN, CRYBA4, PRR23C, ZBTB43, NUDT4, CLIP4, CBL, PLEKHA5, GNPNAT1, BSDC1, CIZ1, ZNF608, POU3F2, NR1H2, LUC7L3, GCLM, SERHL, PPHLN1, CRCP, ARF3, FAM47E-STBD1, RXRG, DSTYK, BLOC1S5,
PRPF38B, LATS2, SSX8P, RUNX2, ITSN2, PRR23B, PCID2, SFRP1, SSX4, IFITM2, PAQR6, SLX4IP, ITCH, MAP4K5, NAV1, TENT4B, RPAP2, MAP1B, ZNF689, MAB21L1, SLC35E4, SH3KBP1, CARD10, KCTD20, FOXC1,
SUZ12, PTPN6, FBXO21, UHMK1, THUMPD1, JMJD1C, CDCA4, COQ10A, PRR23A, NPEPPS, CCDC174, ZC3H18, WT1, WASL, FBXL17, ZNF76, CALU, CEBPB, BORCS7, SLC7A5, KHDRBS1, FGF17, SORCS2, ARHGAP32, ZBED3,
GPR161, LZTS1, GPC1, APOBEC3B, CXCL16, UBXN1, SMAP1, DGLUCY, TMBIM6, ROCK2, DESI2, LPL, ERC1, SEC31A, BAIAP2, TNRC6B, RUNX1, KLF10, CES2, NOTCH1, CCN1, SPSB2, NRK, HTT, PCSK7,
UBE3A, ANKS1B, ARL6IP4, ELF1, PPP2R2B, FHL2, PNISR, PLCB1, BRD2, TXN2, SLC35G2, ZNF618, VASP, NRARP, ANXA2, ZC3HAV1, RSPRY1, SPACDR, ALDH6A1, MTX1, NAP1L3, MGRN1, OPCML, DDIT4, TRIM16L,
SRSF11, ANKRD17, FAM222B, ARPC2, ARIH2, SMARCA4, UBE2R2, BCR, CASZ1, ARID5B, COPS7A, HECTD2, SPTBN1, JAK1, CPEB4, CDK11B, TUSC1, CXCR4, FUOM, SUFU, LTBP3, TFIP11, PCGF5, RNF152, SYT15,
NCSTN, KDM5A, LFNG, BCL2L1, AGO1, ATXN7, TMOD4, FBXO42, CNIH2, PHF23, H6PD, GNAI2, IGF2BP1, TSPAN4, NDUFAF8, TENT5A, EDNRB, RIF1, ARSB, BBLN, DIAPH1, H2AC19, MAP2K7, GBX2, ANKHD1-EIF4EBP3,
SNTB2, SECISBP2, NAP1L1, PLEKHB2, SEMA3E, PTCD1, ZNFX1, ATPAF2, RBM25, PSD3, PTHLH, ULBP3, TLNRD1, SDHC, CDC42EP3, TLL2, KDELR1, NLGN3, IRS1, SIPA1L2, AKAP13, UBE2L3, NCOA1, KCNK12, SP4,
USP14, LPGAT1, TNFSF12-TNFSF13, CORO2B, RAET1E, FLNB, RABL2A, MFAP3L, CDKN2A, TRIP10, NAAA, ZFP36L2, KLF13, SOX2, NRIP3, LAMP1, LARP6, SLC7A11, ATP6V1A, EIF5B, AKAP9, FREM2, HYOU1, PCDHA10, PCBP2,
ACTN1, SMC1B, SDAD1, RAET1L, CCDC34, ZNF398, RAB31, PAX6, GLIS2, AK1, PALM2AKAP2, BRD10, CCNT1, CRIPT, BMPR2, CACNA1F, TNPO3, DLL1, PCDH7, GLI2, ZNF12, KAZN, ARID1B, CPT1A, MAPKBP1,
PLAUR, MET, TSHZ1, RNF215, GTF2F1, MCFD2, FYN, OXA1L, PLK2, TIMP1, HS3ST3B1, AMMECR1, PCDHA6, KPNA3, UFL1, TJAP1, MOCS1, SZRD1, GMEB1, MINDY2, WBP4, YKT6, NUDT17, SSX9P, SSX3,
SLCO3A1, AHCYL1, RNF145, PSMB9, ASTN2, FBXO40, NKTR, FKBP1A, IFNAR2, PCDHAC1, ZCCHC24, TMT1B, WIPI2, CYREN, TMCC1, BCL7A, SETD2, PTPA, SNHG11, PHIP, IRAG1, CHAF1A, RO60, RSF1, OGFOD2,
HNRNPUL1, DYNC1LI2, ZDHHC14, SPRED2, RBM12B, KTN1, PLPP3, BCL9L, OSR2, CSNK1D, RRAGC, CHRNA7, UBE2L5, PPIG, NCOR1, ORAI2, SLC35E1, SSX1, KDM5C, TCF4, MYLIP, RPN2, ANKRD40, WTIP, CHRFAM7A,
CNFN, RBBP5, MLXIP, GRK6, DLGAP4, TMEM167B, PHLDA1, TTC13, OSBPL8, ARL4D, POU3F1, SPAG11A, TRIM10, ADD3, ITGA3, PHLDA2, L1TD1, VPS72, IRS2, PRPF40A, BASP1, NUMBL, NFIX, EPHB2, LIMS1,
UBAP2, PUM1, MAPKAPK2, LEPROT, SOX4, KMT2C, APOBEC3F, ABCA7, MOGS, IL27RA, TAF3, CDKL5, SSX5, CRIP2, TRIM8, LIMA1, ALS2, IL6ST, ARV1, SLC4A7, MCTP2, SMC5, ESF1, PPP3CA, PRRC2B,
SMARCC1, FERMT2, SSX6P, ANXA2P2, SPAG11B, KLF5, TGFBRAP1, PCDHA13, CROCC, ANKIB1, TRMT10B, APOBEC3G, SLC30A1, ATP1B2, TMEM179B, AHNAK2, KLF6, KREMEN1, SMAGP, PRR7, TPI1, SYNGR1, IGDCC3, NAB2, LRRN4CL,
EPHA2, RUNX1T1, PTPRF, PGM2L1, BAZ1A, AKAP11, GNG7, DNAJC4, DAND5, ADM2, CTSA, RNF121, VWF

Set: Genes Down-Regulated In HD Neurons Treated With ZFP-C Vs Control GSE127821
Study: GSE127821
